# BRD-K01877528_TL_HRAS26 BRD-K01877528_VCAP_6.0_h_10.0_um

Organism: Homo sapiens
Source: Harmonizome dataset LINCS L1000 CMAP Signatures of Differentially Expressed Genes for Small Molecules
Set type: small molecule perturbation
Association: gene-small molecule associations by differential expression of gene following small molecule perturbation
Measurement: gene expression by L1000 assay

Increased expression (81):
1060P11.3, ADM, ALDOC, ARC, ASMTL, ATF3, BNIP3, BRD2, BTG1, BTG2, C3, CCNL1, CDKN1A, COL11A1, CTH, CXCL8, DDIT4, DHCR7, DNAJB1, DUSP1, DUSP2, DUSP8, FADS1, FDFT1, FOSB,
FOSL2, FOXO3, FTH1, GADD45B, H1-0, HMGCS1, HMOX1, HSPA1A, HSPA6, HSPH1, IDI1, IER5, IFITM1, IGL, INSIG1, JMJD6, JUN, JUNB, JUND, KLF6, KLHL21, KLHL24, LDLR, LSS, MAFB,
MAFF, MCL1, MEG3, MSMO1, MTA1, NEAT1, NPC1, NR4A1, NR4A2, PCBP2, PER1, PFKFB3, PIK3R1, PILRB, PKD1P1, PPP1R15A, RELB, RHOB, SCD, SCG5, SERPING1, SLC2A3, SLC7A11, SOX4, SQLE,
SRSF7, TNFAIP3, WSB1, ZFP36, ZFP36L1, ZNF331

Decreased expression (31):
ASPH, ASRGL1, ATMIN, BHLHE41, CBR3, DAB2, DKK1, ENPP4, EXOSC4, FABP5, GLRX, GNG11, GUCY1A1, HES1, HOXA10, HPGD, ITGA6, JAG1, KRT18, KRT7, MET, MRPL17, MYC, PDZD2, PLAT,
PODXL, REXO2, S100A11, SIM2, TRIB2, WWTR1
